Milrinone
Homo sapiens, Enrichr library Proteomics Drug Atlas 2023

Set type: proteins whose abundance changes after treatment with a compound
Resource: https://www.nature.com/articles/s41587-022-01539-0

Up-regulated or higher (145):
ABCA13, ADAM15, ADAM22, AGRN, AKAP6, ALDH8A1, ANTKMT, ANXA6, ARAP2, ARF4, ARF6, ARHGEF40, ARSB, ASAP3, ASCC1, BCL3, BOLA3, BPTF, BRD10, BTBD1, CDKN3, CEP63, CERS6, CKM, CNOT6,
COX10, CR2, DCUN1D4, DDX46, DIS3L, E2F2, EIF2B2, EIF4E2, ELF4, EMC10, EMILIN2, EOGT, EPB41L4B, ESAM, FARP1, FAT3, FBLL1, FEM1A, FIS1, FKRP, FOXRED2, FRK, GFOD1, GPAM, GSTA1,
HACD3, HEXD, HMGCR, HOXB7, HYLS1, IFIH1, IFT122, IGF1R, ITGB1, KLHL17, KLHL21, KLHL23, LRRFIP1, LRRK2, LSM8, LYRM2, MARK1, METTL26, MNT, MUC16, MYLK, NAP1L1, NEO1, ODC1, OGG1,
OSBPL7, PAAF1, PCLO, PDCL3, PIP5K1C, PISD, PKM, PLAUR, PLD6, PLK4, PNO1, POLR2I, POMGNT1, PPARD, PPP2R5A, PSMB3, PSMC1, PTPN18, PTS, PXDN, RELT, RETREG1, RETREG3, RPS6KA2, RPS9,
S100PBP, SAR1B, SDC1, SEL1L3, SELENBP1, SEMA6B, SGMS1, SGSM1, SLC29A1, SLC35A3, SLC3A2, SLC75A1, SLC7A2, SNX7, SNX8, SRD5A3, STK25, TADA2B, TM9SF4, TMCC3, TMEM106B, TMEM64, TRAK2, TRAPPC6B, TRIM23,
TRIM36, TRMT13, TTLL4, TVP23C, UNC5B, UQCR10, USP19, USP45, VPS26B, WDR20, WLS, WWC2, XTBD1, ZBTB3, ZNF121, ZNF445, ZNF536, ZNF567, ZNF669, ZNF711

Down-regulated or lower (145):
- ABCC9 (ATP binding cassette subfamily C member 9)
- ACTB (actin beta)
- ADAT3 (adenosine deaminase tRNA specific 3)
- ADIRF (adipogenesis regulatory factor)
- ALG1 (ALG1 chitobiosyldiphosphodolichol beta-mannosyltransferase)
- ARHGAP23 (Rho GTPase activating protein 23)
- ARID3B (AT-rich interaction domain 3B)
- ARID5B (AT-rich interaction domain 5B)
- ATP6V1F (ATPase H+ transporting V1 subunit F)
- BAIAP2 (BAR/IMD domain containing adaptor protein 2)
- BDH2 (3-hydroxybutyrate dehydrogenase 2)
- CA13 (carbonic anhydrase 13)
- CCAR2 (cell cycle and apoptosis regulator 2)
- CCDC150 (coiled-coil domain containing 150)
- CINP (cyclin dependent kinase 2 interacting protein)
- CLIC3 (CLIC family member 3)
- CLN8 (CLN8 transmembrane ER and ERGIC protein)
- CNTLN (centlein)
- CNTNAP3 (contactin associated protein family member 3)
- COL14A1 (collagen type XIV alpha 1 chain)
- COL1A1 (collagen type I alpha 1 chain)
- COMMD6 (COMM domain containing 6)
- CRAT (carnitine O-acetyltransferase)
- DPY19L4 (dpy-19 like 4)
- DPYSL2 (dihydropyrimidinase like 2)
- DUS4L (dihydrouridine synthase 4 like)
- EEF1A1 (eukaryotic translation elongation factor 1 alpha 1)
- EIF3C (eukaryotic translation initiation factor 3 subunit C)
- EIF4EBP2 (eukaryotic translation initiation factor 4E binding protein 2)
- EMP3 (epithelial membrane protein 3 (MAM blood group))
- ERC2 (ELKS/RAB6-interacting/CAST family member 2)
- FGFBP1 (fibroblast growth factor binding protein 1)
- FN1 (fibronectin 1)
- FSTL1 (follistatin like 1)
- FXN (frataxin)
- FYRD1 (FYRN and FYRC domains INO80 complex interactor 1)
- FZD3 (frizzled class receptor 3)
- G2E3 (G2/M-phase specific E3 ubiquitin protein ligase)
- GALNT14 (polypeptide N-acetylgalactosaminyltransferase 14)
- GID8 (GID complex subunit 8 homolog)
- GON7 (GON7 subunit of KEOPS complex)
- GPR161 (G protein-coupled receptor 161)
- GSE1 (Gse1 coiled-coil protein)
- HBA1 (hemoglobin subunit alpha 1)
- HDAC2 (histone deacetylase 2)
- HEXIM2 (HEXIM P-TEFb complex subunit 2)
- HMBOX1 (homeobox containing 1)
- HOMEZ (homeobox and leucine zipper encoding)
- IFT70A (intraflagellar transport 70A)
- IGFBP2 (insulin like growth factor binding protein 2)
- INPP5E (inositol polyphosphate-5-phosphatase E)
- ITGA7 (integrin subunit alpha 7)
- KDSR (3-ketodihydrosphingosine reductase)
- KIF16B (kinesin family member 16B)
- LDHD (lactate dehydrogenase D)
- LSM1 (LSM1 homolog, mRNA degradation associated)
- LSM5 (LSM5 homolog, U6 small nuclear RNA and mRNA degradation associated)
- MAP3K20 (mitogen-activated protein kinase kinase kinase 20)
- MDK (midkine)
- MED8 (mediator complex subunit 8)
- MINDY4 (MINDY lysine 48 deubiquitinase 4)
- MPDZ (multiple PDZ domain crumbs cell polarity complex component)
- MPV17L2 (MPV17 mitochondrial inner membrane protein like 2)
- MRPL12 (mitochondrial ribosomal protein L12)
- MYBPC1 (myosin binding protein C1)
- MYCBP (MYC binding protein)
- MYL6 (myosin light chain 6)
- MYZAP (myocardial zonula adherens protein)
- MZT2B (mitotic spindle organizing protein 2B)
- NABP2 (nucleic acid binding protein 2)
- NDRG1 (N-myc downstream regulated 1)
- NFKBIE (NFKB inhibitor epsilon)
- NPDC1 (neural proliferation, differentiation and control 1)
- PAH (phenylalanine hydroxylase)
- PAIP2 (poly(A) binding protein interacting protein 2)
- PDAP1 (PDGFA associated protein 1)
- PFDN1 (prefoldin subunit 1)
- PLEK (pleckstrin)
- POLQ (DNA polymerase theta)
- POLR2M (RNA polymerase II subunit M)
- PPP1R11 (protein phosphatase 1 regulatory inhibitor subunit 11)
- PPP1R14B (protein phosphatase 1 regulatory inhibitor subunit 14B)
- PROS1 (protein S)
- PSAP (prosaposin)
- PSEN2 (presenilin 2)
- PTMS (parathymosin)
- PTTG1IP (PTTG1 interacting protein)
- PYM1 (PYM1 exon junction complex associated factor)
- R3HDM2 (R3H domain containing 2)
- RAB36 (RAB36, member RAS oncogene family)
- RAC2 (Rac family small GTPase 2)
- RASSF2 (Ras association domain family member 2)
- RBM20 (RNA binding motif protein 20)
- RBP1 (retinol binding protein 1)
- RGS3 (regulator of G protein signaling 3)
- RNF13 (ring finger protein 13)
- RNF130 (ring finger protein 130)
- RPAP2 (RNA polymerase II associated protein 2)
- RPS29 (ribosomal protein S29)
- S100A11 (S100 calcium binding protein A11)
- S100A14 (S100 calcium binding protein A14)
- SARDH (sarcosine dehydrogenase)
- SEC22A (SEC22 homolog A, vesicle trafficking protein)
- SEMA3B (semaphorin 3B)
- SEPTIN7 (septin 7)
- SEZ6L2 (seizure related 6 homolog like 2)
- SF3B5 (splicing factor 3b subunit 5)
- SLC35E1 (solute carrier family 35 member E1)
- SLC38A12 (solute carrier family 38 member 12)
- SLF2 (SMC5/6 complex localization factor 2)
- SMARCC2 (SWI/SNF related BAF chromatin remodeling complex subunit C2)
- SMOX (spermine oxidase)
- SS18 (SS18 subunit of BAF chromatin remodeling complex)
- STEAP2 (STEAP2 metalloreductase)
- TACSTD2 (tumor associated calcium signal transducer 2)
- TAF6L (TATA-box binding protein associated factor 6 like)
- TANGO2 (transport and golgi organization 2 homolog)
- TBC1D30 (TBC1 domain family member 30)
- TBX3 (T-box transcription factor 3)
- TDG (thymine DNA glycosylase)
- TGFB1I1 (transforming growth factor beta 1 induced transcript 1)
- TIMM8A (translocase of inner mitochondrial membrane 8A)
- TIMP3 (TIMP metallopeptidase inhibitor 3)
- TMSB10 (thymosin beta 10)
- TOB2 (transducer of ERBB2, 2)
- TPM1 (tropomyosin 1)
- TPM3 (tropomyosin 3)
- TPM4 (tropomyosin 4)
- TRIM35 (tripartite motif containing 35)
- TSC22D1 (TSC22 domain family member 1)
- TTC3 (tetratricopeptide repeat domain 3)
- TUFT1 (tuftelin 1)
- UBXN8 (UBX domain protein 8)
- UQCRH (ubiquinol-cytochrome c reductase hinge protein)
- VAMP8 (vesicle associated membrane protein 8)
- VCF1 (VCP nuclear cofactor family member 1)
- VEZT (vezatin, adherens junctions transmembrane protein)
- YAE1 (YAE1 maturation factor of ABCE1)
- ZBTB4 (zinc finger and BTB domain containing 4)
- ZFP36L1 (ZFP36 like 1 zinc finger CCCH-type)
- ZIC5 (Zic family zinc finger 5)
- ZNF276 (zinc finger protein 276)
- ZNF581 (zinc finger protein 581)
- ZNF805 (zinc finger protein 805)
- ZSWIM9 (zinc finger SWIM-type containing 9)
